# Allopurinol-175 mg/kg in Corn Oil-Rat-Kidney-3d

Organism: Rattus norvegicus
Source: Enrichr library DrugMatrix
Set type: genes differentially expressed in rat or human cells and tissues after a compound
Resource: https://ntp.niehs.nih.gov/drugmatrix/

Up-regulated or higher (329):
A2m, Acadl, Acsl4, Acta2, Adam15, Adamts1, Agrn, Aif1, Akr1b15, Akt1, Anapc2, Anxa1, Anxa5, Ap2m1, Apoe, Arhgdib, Atp2b1, Atp5mf, B3galnt1, Bex3, Bsg, Btf3, Bzw2, C1qa, C1qb,
C1qbp, C1qc, Calm2, Capg, Carhsp1, Cavin3, Ccdc80, Ccl6, Cd14, Cd276, Cd63, Cdc50a, Cdh1, Cdipt, Cdk1, Cdv3l1, Cebpd, Cfl1, Cib1, Clcnka, Clec4a3, Cln6, Clu, Cnn3, Cnp,
Col18a1, Col4a1, Col5a1, Col6a1, Col6a3, Cope, Cops4, Cops6, Cotl1, Cp, Cr1l, Csrp1, Ctla2a, Ctsl, Ctss, Dcn, Ddi2, Decr1, Diaph1, Dis3l, Dnajc9, Dnpep, Dpm2, Dpp7, Dync1i2,
Dynll1, Eef1b2, Eef1g, Eef2, Eif2s1, Eif3g, Eif3h, Eif4a1, Eif4ebp1, Eln, Emc10, Emc3, Enc1, Epcam, Eva1b, Fam120a, Fbl, Fblim1, Fbxw5, Fcgr3a, Fcgrt, Fkbp1a, Flna, Fst, Fth1,
Gars1, Gda, Gem, Glul, Gmfg, Gnb1, Gpat4, Gpnmb, Gpx2, Gpx8, Grn, Gstp1, Guk1, Haus7, Havcr1, Hdac1, Hexa, Hmgn1, Hmgn3, Hnrnpm, Hprt1, Hspa5, Hspa8, Ifngr1, Immt,
Ipo7, Irf2bpl, Isyna1, Itm2c, Itpa, Jak3, Jtb, Kcna2, Kdelr1, Kdelr2, Klf6, Pnp, Krt15, Krt7, Laptm4b, Lcn2, Ldha, Ldhal1, Lgals1, Lgals3, Lgals3bp, Lig1, Loxl1, Lsm5, Ltbp4,
Lyz2, Macroh2a1, Maged2, Mgp, Mgst1, Mrpl17, Mrpl28, Mrps35, Mrps7, Myadm, Myh9, Nedd8, Nek6, Nfe2l2, Nlgn2, Nme2, Nop53, Npc2, Npm1, Nsun2, Ntmt1, Ola1, Os9, Ostf1, Pacc1,
Pcolce, Pdlim1, Pdlim4, Pgam1, Phlda3, Pitpnb, Plac8, Plat, Plcg1, Plec, Plod2, Pmvk, Pnrc2, Polr2f, Popdc2, Ppp1ca, Prdx2, Prelid1, Prr13, Psma4, Psma5, Psmb10, Psmb3, Psmb4, Psmb7,
Psmb9, Psmc2, Psmc4, Psmd2, Psmd3, Psmd5, Psme1, Psme2, Pts, Pttg1ip, Rab11a, Rab17, Rack1, Ran, Rarres2, Rbbp7, Rbis, Rbm8a, Rcn3, Rexo2, RGD1561181, RGD1563521, RGD1565157, Rgs2, Rhoc,
Rhog, Rin2, Rnaset2, Rnps1, Rpl10, Rpl10a, Rpl12, Rpl21, Rpl23, Rpl29, Rpl32, Rpl39, Rps10, Rps11, Rps15, Rps17, Rps19, Rps20, Rps3a, Rps5, Rps6, Rps7-ps20, Rps8, Rpsa, Rtl8a,
S100a16, S100a4, S100a9, Sae1, Sdf4, Sec11a, Selenow, Septin2, Septin4, Septin9, Serpina10, Serping1, Sh3bgrl3, Shfl, Shisa5, Slc31a2, Slc34a2, Smtnl2, Snrpb, Snrpel1, Snw1, Son, Sparc, Spcs3, Spp1,
Spsb1, Sptlc1, Ssr2, Stat3, Stmn1, Sulf2, Tagln, Tagln2, Taldo1, Tcp1, Tes, Tgif1, Tgm2, Timm13, Tln1, Tm9sf1, Tmed10, Tmed9, Tmem176a, Tmem252, Tmem50a, Tnc, Tnfrsf12a, Tpm2, Tpt1,
Trim28, Tsc22d1, Tsc22d4, Tspan1, Tuba1b, Tubb4b, Tubb5, Txnip, Tyrobp, Uba2, Ube2l6, Ugdh, Unc93b1, Uqcrc2, Uqcrh, Urod, Use1, Usp14, Usp3, Vim, Vmp1, Wdr1, Wdr12, Wfdc2, Wls,
Ybx1, Ybx3, Ywhah, Zfp36l1

Down-regulated or lower (271):
Aadat Abhd14a Abhd14b Acaa1b Acaa2 Acadm Acadvl Acat1 Acox1 Acsm2 Acss2 Acy1 Adi1 Adora3 Auh Agxt2 Ak3 Akr1a1 Akr7a3 Aldh6a1 Amacr Anpep Apcs Aspa Atp1b1
Atp5f1a Atp5f1c Atp5mc1 Atp5mc3 Atp5pb Atp5po Atp6ap2 Atp6v0b Atp6v1a Bckdhb Bdh2 Bkgd C13h1orf115 C18h18orf32 Calb1 Calml4 Canx Cd74 Cdo1 Cela1 Ces1c Chd1l Chpt1 Ciapin1 Cisd1
Cisd3 Clp1 Cltrn Cmbl Cmpk1 Cndp1 Coa5 Comt Coprs Cops9 Cox7b Cpeb4 Crtap Crym Cryz Cstb Ctdsp1 Cth Cxcl12 Cyb5a Cycs Dao Dcxr Ddc Defb1
Dgkg Dhtkd1 Dio1 Dmgdh Dpp4 Dram2 Dstn Dus1l Dusp7 Echs1 Eci3 Egf Enpep Ephx2 Espn Ethe1 Fahd1 Fahd2a Fbp1 Fh Fmc1 Fmo1 Fmo3 Fn3k Folr1
Fuom Fxyd2 G0s2 G6pc1 Galnt11 Gamt Gatm Gbe1 Gclc Gclm Gdi2 Glb1 Glyatl2 Gnmt Gpx3 Grhpr Gsta3 Gstt3 Haao Hacl1 Hadh Hand1 Hao2 Hbs1l Herpud1
Hibadh Hnmt Hoga1 Hrg Hsbp1 Hsd11b2 Hspe1 Iah1 Ibsp Idh3g Igfbp3 Igsf11 Inmt Ivns1abp Kgd4 Khk Kiaa1191 Klk1b3 Lactb2 Lamp2 Lamtor1 Ldhb Ldhd LOC103690178 LOC302085
LOC690109 Lrp2 Lrpap1 Macrod1 Maf Marchf6 Mccc1 Mcee Mcrip2 Mdh1 Mpc1 Mpnd Mrpl15 Msrb1 Mtarc2 Mtch2 Nap1l4 Nat8f3 Ncbp1 Ndrg1 Ndufb10 Ndufb11 Ndufb5 Ndufs7 Ndufv2
Nipsnap1 Nit1 Nit2 Nlrp6 Nnt Nptxr Nudt4 Nudt7 Odc1 Osgin1 P4hb Pabir1 Pah Pbld1 Pcca Pccb Pck1 Pdcd6ip Pdk2 Pecr Perp Pgk1 Pgrmc1 Pkig Plekhb2
Pllp Plpbp Ppp1cc Ppp1r1a Ppp2cb Ppp2r1b Prdx1 Prodh2 Prph Prss8 Psat1 Psmd4 Psph PTHR1 Pxmp2 Pyroxd2 Rab29 Retsat RGD1564906 RGD1565889 Rida Rnf5 RT1-Da Sar1b Sat2
Scnm1 Scoc Sdhb Sdhd Selenbp1 Selenop Sephs2 Serp1 Sert1 Sesn1 Slc17a5 Slc22a1 Slc22a2 Slc25a10 Slc25a3 Slc25a30 Slc25a4 Slc27a2 Slc37a4 Slc3a1 Slc4a4 Slc6a18 Slc7a12 Slco1a1 Snn
Snx3 Sostdc1 Spp2 Stmp1 Suclg1 Sypl1 Tff3 Thada Thnsl2 Timm23 Tmbim6 Tmem126a Tmem205 Tmem256 Tmlhe Tst Txn1 Uap1l1 Umod Upb1 Vps29
